Silenced gene: ANOS1
Species: Homo sapiens
Database: CM4AI KOLF21J CRISPRi Gene Perturbation Atlas, Harmonizome

Up-regulated genes (238):
A3GALT2, ABCC9, ACE2, ADAP1, ADH1A, AIFM3, AKR1B15, ALDH3A1, ALDH3B2, ALDH8A1, ANXA10, ARFGEF3, ARL4C, ASB12, ASCL5, ASIC4, ATG4C, ATOH8, BBOF1, BMP3, BSPH1, C1orf162, C2orf42, CAPN9, CARD18,
CCDC136, CCDC148, CCDC179, CD34, CFB, CGB2, CHAD, CHIT1, CHRDL2, CHST5, CHSY1, CIBAR2, CIT, CKMT2, CLCNKA, CLEC6A, CLRN1, CPLX3, CRHBP, CSTA, CXCR2, CYP2B6, CYP2E1, DEPP1, DHRS4,
DIPK2B, DLG3, DMBX1, DRD4, EIF2B3, EXOC3L1, FAHD2A, FAM110D, FAM153A, FAM90A11, FCMR, FGD2, FGF8, FNDC1, FNDC5, FOLR1, FRMPD2, FXYD3, GBA3, GBX1, GEMIN4, GGT5, GJA3, GJA5, GLOD5,
GOLGA6A, GOLGA6D, GOLGA8T, GPHB5, GPR19, GPR33, GRXCR2, H2AC20, H2AC8, HBA2, HBM, HMX1, HMX3, HSPA1L, HTRA4, IBSP, ICAM2, IFNK, IFRD1, IGF2BP1, IL1R2, IL3RA, IMPG1, INSRR, ISM2,
ITGA10, ITPK1, KCNF1, KCNN4, KCNT1, KLHL41, KLK14, KLK15, LAMP3, LANCL3, LARP1, LGI1, LMNB1, LOC124904942, LRP1B, LRRC3, LRRC61, LST1, LURAP1L, MAG, MAP2K6, MBLAC1, MEIG1, MEIS1, MICAL1,
MMP12, MMP17, MSX2, MUC6, MYH6, NFKBIB, NGB, NHLH1, NNMT, NPAP1, NPAT, NUTM2A, OAS1, OASL, OCM2, OR10A2, OR10AG1, OR1J1, OR1L6, OR52E5, OR52H1, OTOP2, OTUD6A, OVCH1, PADI1,
PAGE4, PARP2, PASD1, PAX7, PCDHAC2, PCDHGB7, PI15, PIWIL3, PLEKHA2, POMT2, PPP1R17, PRDM14, PRM1, PSG8, RAB37, RABGEF1, RGPD1, RNF17, RNF222, RORC, RPL39L, RRP9, S100A1, S100B, SAMD7,
SCN10A, SCN5A, SCNN1G, SEPTIN12, SERINC3, SERTM2, SH2D1A, SH3TC1, SHLD3, SLC10A6, SLC22A16, SLC22A24, SLC23A3, SLC26A1, SLC4A9, SLC9A3, SLX1B, SMIM45, SOWAHB, SP4, SPATA31G1, SPATA46, SPINK4, SPMIP8, SPTBN4,
SPZ1, ST18, STUM, SULT1B1, SUPT20HL2, TAF7L, TARM1, TF, TGM6, TIGIT, TLE6, TLR1, TMDD1, TMEM132D, TNIK, TPBGL, TPRX1, TSSK3, TTC16, TTYH2, UCN3, UPK3BL2, USP26, VTI1B, VWA2,
VWA3A, VWA7, WFDC8, XKR3, ZAN, ZC3H12D, ZFPM1, ZNF239, ZNF384, ZNF541, ZNF619, ZNF703, ZSCAN20
